Organism: Homo sapiens
Source: Harmonizome dataset DeepCoverMOA Drug Mechanisms of Action
Set type: drug perturbation
Association: gene-small molecule associations by differential expression of gene following small molecule perturbation
Measurement: protein expression by mass spectrometry

High expression (100):
MSH5, BMPR1B, ALKBH5, ALAS1, RPE, HMCES, MYCBP, ZBTB8A, C19orf25, ATL1, HNRNPU, TMEM63A, ZFYVE26, PEX7, MED19, AIRIM, ZNF76, JPT1, FDFT1, MRPL50, MED7, FUNDC1, COMMD8, ZNF251, ADIRF,
CHCHD4, YAE1, TIGD1, BCLAF3, NOP10, FANCF, TTC27, RUFY3, JDP2, MLLT6, PEX5, ZNF445, RPS26, PREX1, PAQR7, PDGFA, E2F7, ATP5PD, SMTN, SLC25A39, TCP11L1, NBPF20, BANF1, KDM5B, DNAL4,
RNPEPL1, ABHD4, GID8, BBS10, CCNDBP1, ZNF319, ATXN7L3B, MYC, PLIN2, EPM2AIP1, FAU, POLR2J, MED8, RTN1, MIF4GD, SRRD, ALG3, RBAK, NIN, ZNF791, ITPRIPL2, LONP2, SPIN4, RGPD2, HECA,
MARCHF6, TLE2, AZIN1, C12orf60, FCHO1, MYL3, CENPH, PPFIBP1, GRTP1, HROB, ZNF561, CRYBG2, CCDC9B, KCTD12, TCF3, ZNF22, CWC15, ONECUT2, SH3D19, ATP5PF, CACUL1, CAMTA2, GTSF1, ANGPTL4, DESI1

Low expression (99):
- FARP2 (FERM, ARH/RhoGEF and pleckstrin domain protein 2)
- C4orf33 (chromosome 4 open reading frame 33)
- COL17A1 (collagen type XVII alpha 1 chain)
- HBA1 (hemoglobin subunit alpha 1)
- TIMM10B (translocase of inner mitochondrial membrane 10B)
- FOXO1 (forkhead box O1)
- TMEM248 (transmembrane protein 248)
- MRPL57 (mitochondrial ribosomal protein L57)
- PSMC1 (proteasome 26S subunit, ATPase 1)
- PSEN2 (presenilin 2)
- CHST7 (carbohydrate sulfotransferase 7)
- TRIB3 (tribbles pseudokinase 3)
- TINAGL1 (tubulointerstitial nephritis antigen like 1)
- NCOA1 (nuclear receptor coactivator 1)
- MICOS10 (mitochondrial contact site and cristae organizing system subunit 10)
- FAM185A (family with sequence similarity 185 member A)
- COL13A1 (collagen type XIII alpha 1 chain)
- EGR1 (early growth response 1)
- MKS1 (MKS transition zone complex subunit 1)
- CCDC158 (coiled-coil domain containing 158)
- TAF1D (TATA-box binding protein associated factor, RNA polymerase I subunit D)
- TNFSF9 (TNF superfamily member 9)
- ELP5 (elongator acetyltransferase complex subunit 5)
- ZMYM6 (zinc finger MYM-type containing 6)
- FAR1 (fatty acyl-CoA reductase 1)
- MARCKS (myristoylated alanine rich protein kinase C substrate)
- TRMO (tRNA methyltransferase O)
- JAG1 (jagged canonical Notch ligand 1)
- REV3L (REV3 like, DNA directed polymerase zeta catalytic subunit)
- MPDU1 (mannose-P-dolichol utilization defect 1)
- ABHD3 (abhydrolase domain containing 3, phospholipase)
- MLX (MAX dimerization protein MLX)
- SLC6A6 (solute carrier family 6 member 6)
- PTPRB (protein tyrosine phosphatase receptor type B)
- SPPL2B (signal peptide peptidase like 2B)
- CRIM1 (cysteine rich transmembrane BMP regulator 1)
- SLC38A2 (solute carrier family 38 member 2)
- DAD1 (defender against cell death 1)
- CSNK2B (casein kinase 2 beta)
- OPA3 (outer mitochondrial membrane lipid metabolism regulator OPA3)
- NCKAP5L (NCK associated protein 5 like)
- MAP2K5 (mitogen-activated protein kinase kinase 5)
- CD63 (CD63 molecule)
- SERINC1 (serine incorporator 1)
- ABCB4 (ATP binding cassette subfamily B member 4)
- EMP3 (epithelial membrane protein 3 (MAM blood group))
- GPATCH2L (G-patch domain containing 2 like)
- VCPKMT (valosin containing protein lysine methyltransferase)
- CYP51A1 (cytochrome P450 family 51 subfamily A member 1)
- S100A6 (S100 calcium binding protein A6)
- ZMAT5 (zinc finger matrin-type 5)
- FGFBP1 (fibroblast growth factor binding protein 1)
- CCDC102A (coiled-coil domain containing 102A)
- CYB5D2 (cytochrome b5 domain containing 2)
- F2RL1 (F2R like trypsin receptor 1)
- RAB30 (RAB30, member RAS oncogene family)
- NEBL (nebulette)
- SMARCC2 (SWI/SNF related BAF chromatin remodeling complex subunit C2)
- UGCG (UDP-glucose ceramide glucosyltransferase)
- HMGCR (3-hydroxy-3-methylglutaryl-CoA reductase)
- DOCK3 (dedicator of cytokinesis 3)
- NAGS (N-acetylglutamate synthase)
- PPM1H (protein phosphatase, Mg2+/Mn2+ dependent 1H)
- MED12L (mediator complex subunit 12L)
- CTDNEP1 (CTD nuclear envelope phosphatase 1)
- NHSL1 (NHS like 1)
- GAMT (guanidinoacetate N-methyltransferase)
- ABHD2 (abhydrolase domain containing 2, acylglycerol lipase)
- CYB561 (cytochrome b561)
- ZNF532 (zinc finger protein 532)
- ITGAM (integrin subunit alpha M)
- ZNRF1 (zinc and ring finger 1)
- MRPS23 (mitochondrial ribosomal protein S23)
- TSPAN3 (tetraspanin 3)
- TMEM41B (transmembrane protein 41B)
- DMD (dystrophin)
- DNAH5 (dynein axonemal heavy chain 5)
- POLR2L (RNA polymerase II, I and III subunit L)
- WSB1 (WD repeat and SOCS box containing 1)
- GEM (GTP binding protein overexpressed in skeletal muscle)
- JMJD8 (jumonji domain containing 8)
- XRCC5 (X-ray repair cross complementing 5)
- STEAP1 (STEAP family member 1)
- IQCB1 (IQ motif containing B1)
- NT5C (5', 3'-nucleotidase, cytosolic)
- P4HA1 (prolyl 4-hydroxylase subunit alpha 1)
- RNASET2 (ribonuclease T2)
- CIAO2B (cytosolic iron-sulfur assembly component 2B)
- MRPS14 (mitochondrial ribosomal protein S14)
- TDRD9 (tudor domain containing 9)
- SZT2 (SZT2 subunit of KICSTOR complex)
- HSH2D (hematopoietic SH2 domain containing)
- STARD5 (StAR related lipid transfer domain containing 5)
- HCCS (holocytochrome c synthase)
- LRP1 (LDL receptor related protein 1)
- IER3IP1 (immediate early response 3 interacting protein 1)
- KIAA1210 (KIAA1210)
- CST3 (cystatin C)
- CKM (creatine kinase, M-type)

Set: Telmisartan
Link: https://pubchem.ncbi.nlm.nih.gov/compound/65999
